# Melanomas Pre Mapki Treatment GSE75313 3

Organism: Mus musculus
Source: Enrichr library RNAseq Automatic GEO Signatures Mouse
Set type: genes differentially expressed between conditions of a GEO RNA-seq study

Up-regulated or higher (250):
Prl2c5 Sat1 Mamdc2 Egr3 Cdr2l Hbegf Eaf1 Prag1 Ptpn12 Zfp703 Gsk3b Itgb1 Mapk8 Ggct Dennd2a Sall1 Col6a3 Anks1b Braf Syt7 Akap6 Golga7 Rbm33 Rad54l2 Csgalnact1
Rnf44 Foxs1 Mmp3 Lrrk2 Mkrn1 Sox2 Glis3 Prune2 Mtmr2 Gm8138 Dnaja4 Dcaf10 Atp4b Slc20a1 Dll1 Ptprn Lats1 Smg6 Asap2 Pxdn Arhgef7 Spty2d1 Prkg2 Wdr26 Gm21092
Frrs1 Gramd4 Rasgrf1 Sipa1l2 Rnf217 Scml4 Ndst1 Gm10553 Dync1li1 Bmal1 Ndst3 Plekhh2 Peak1 Vmn2r79 Kcnq1 Tnfrsf22 Rnf149 Uso1 Pthlh Stard13 Klf5 Shf Msi2 Abhd13 Acbd3
Pals2 Enthd1 Flt1 Dtx2 Tnfrsf23 Tbc1d1 Socs2 Sema4c Cdyl2 Col12a1 Apobr Septin11 Areg Rhoq Bcl10 Ism1 Itga6 Cnksr3 Tecpr1 Chst11 Grem1 Acap1 Mtdh Btc Pxdc1
Sema7a Specc1 Golph3 Mdm2 Ncmap Art5 Nmnat2 Vmn2r78 Hipk2 Unc5b Entpd4 Tm4sf4 Ets2 Ppard Col7a1 Maco1 Clcn5 Bmp1 Tanc1 Vtcn1 Slc12a4 Fgd6 Rasa1 Itga5 Fndc3b
Elmo2 Pde4dip Mgat5 Pde3b Trim66 Map2k6 Alcam Mrps33 Zswim4 Pxn Gtf2ird1 Slco1a5 Ubr2 Col1a1 Gm1979 Plat Ap5z1 Csnk1e Resp18 Exoc5 Mmp10 Gdi1 Eif4g3 Fam78b Plekhb2
Spata6 Pip5k1a Cpz Gm8094 Hilpda Btbd17 Shc2 Fmo2 Gm8122 Esp18 Dip2a Icmt Adck2 Itgb3 Map4k3 Tmem201 Lonrf3 Dusp6 Slc6a8 Ap3s1 Stc1 Zswim6 Rprml Fbn2 Kcne4
Ndfip1 Rnf183 Micall2 Sema6d Gm11662 Afap1 Lsm8 Cab39 Rictor Gramd1b Me2 Atp6v1b2 Rasa2 Nup58 St7 Wnt7b Slc25a37 Dnai3 Ibsp Sdc1 Clip2 Ndufb2 Inhbb Zfand2a Thbs1
Plk3 Pcdhgc5 Kdm7a Mmp12 Cap1 Smox Chd7 Fhl2 Cdh5 Cracdl Gtf2e2 Igf2bp2 Pla1a Sin3b Tmf1 Map2k4 Zfpm1 Aff4 Kdelr3 Setx Mphosph6 Dusp4 Cdh6 Arhgap6 Mink1
Ccny Ccbe1 Slc37a3 Fhdc1 Klhdc2 Apbb1ip Fubp3 Pgm1 Csnk1g3 Eea1 Rab6a Ank1 Fam107b Zswim8 Rcan3 Pi4k2b Sec24a Gm8229 Vps37a Krt20 Acsbg1 Lasp1 Enox1 Suco Ptprg

Down-regulated or lower (250):
4930522L14Rik, Aamdc, Abcd1, Abhd14b, Abhd8, AC149090.1, Adam5, Adk, Aknad1, Akr1e1, Amer1, Anapc13, Ankle1, Armc10, Armc2, Art4, Aspa, Aspn, BC064078, Bcas3, Bex3, Bloc1s1, Bphl, Btd, Btnl9,
C2cd5, C87436, Calhm5, Cat, Cav1, Cc2d2a, Ccdc102a, Ccdc191, Cd3e, Cd99l2, Cdca7l, Celf2, Chd3, Chst7, Cldn1, Cnpy2, Col4a5, Commd1, Cox20, Cryl1, Cstpp1, Ctso, Dars2, Dcps, Ddah2,
Decr1, Dgkz, Dguok, Dhrs7, Dipk1a, Dnaaf3, Dnph1, Dse, Dync2li1, E2f2, Eci1, Eef2k, Enox2, Epb41l3, Etfb, Evc, Fam167b, Fam171b, Fancg, Fanci, Fign, Fmo5, FUT10, Fuz, Fzd2,
Gamt, Gatm, Gm10401, Gm12895, Gm12896, Gprasp2, Gstm1, Gstz1, Gtf2ird2, Gxylt2, H2az2, Hadh, Hebp1, Hikeshi, Hnrnph3, Hscb, Hsd17b8, Ide, Iftap, Il11ra1, Il17rc, Inmt, Insyn1, Invs, Ipo13,
Irak1bp1, Kank2, Katnal2, Kctd12b, Kif7, Kitl, Klf8, Klhl13, Kptn, Lrig3, Lrrc17, Lrrc61, Lrrk1, Lrsam1, Lurap1l, Lyl1, Fez1, Map3k14, MARC2, Matcap2, Mcc, Mcee, Mdh1, Mef2c, Mmaa,
Mmp16, Morn2, Myl12b, Myo18a, Nacc2, Nexn, Nfia, Nfib, Nfix, Nicn1, Nme3, Nmral1, Nnt, Cnp, Nr2f1, Nrk, Nudt1, Ogfrl1, Oma1, Ophn1, Otud1, Oxct1, P2rx7, Park7, Parp1,
Pawr, Pcca, Pccb, Pcdh19, Pdk2, Pdlim2, Penk, Pgap2, Pgghg, Phactr2, Phka1, Phka2, Phkb, Pik3c2b, Plaat3, Plxna2, Poglut3, Pomt1, Ppargc1b, Ppp2r3a, Ppp2r5d, Prcp, Prickle2, Prkag2, Prkra,
Proser3, Prps2, Pter, Ptn, Ptpn18, Rab11fip2, Rab3il1, Rad51c, Rasl11b, Rbck1, Rdm1, Rnaseh2b, Rnpep, Rogdi, RP23-402O17.1, Rtl9, Scx, Senp8, Sertad4, Sesn1, Sfxn5, Siae, Slc18b1, Slc25a27, Slitrk1,
Smarca2, Smarcd2, Snapc5, Sned1, Spc24, Sqor, Srl, Sumf2, Supt3, Syk, Synpo2, Syt11, Tbc1d4, Tbl1xr1, Tcea3, Telo2, Tent5b, Tfap4, Thap3, Tmem126b, Tmem143, Tmem205, Tmem221, Tmem231, Tmem242,
Tnfsf12, Trap1, Trim37, Trmt1l, Trmt2b, Tsc22d3, Ttc28, Ubxn2b, Vcam1, Vwa5a, Wdsub1, Wnt10b, Ypel1, Ypel3, Zbtb12, Zbtb20, Zfp1008, Zfp277, Zfp65, Zfp672, Zfp874b, Zfp950, Zfp964, Zfpm2, Zmat1

Study: GSE75313
